BRD-K18523456
Homo sapiens, Harmonizome dataset LINCS L1000 CMAP Chemical Perturbation Consensus Signatures

Set type: small molecule perturbation
Association: gene-small molecule associations by differential expression of gene following small molecule perturbation
Measurement: gene expression by L1000 assay

Increased expression (202):
DUSP22, TRIT1, INTS3, CHKB, BMERB1, PDSS2, THOC5, VPS50, SPAG7, BEX3, EIF3L, BCL2L11, MAGEA11, LSM6, CCL17, LZTR1, RPS29, GTPBP8, BAZ1B, CDKAL1, THPO, SNCAIP, HOXA10, EXOSC4, RTCB,
ATP5F1A, COQ3, UNC119B, BTBD1, RANBP1, RAB13, MR1, PER2, NFYC, MAGEA3, ACACB, METTL22, PFDN5, ZBTB16, CAMKK2, GSTO1, FAM50B, AGO1, TOE1, PRRX2, PCOLCE2, CNGA1, KLF3-AS1, ING3, VPS72,
CISD1, MOK, GABRG2, SMAD3, TRNAU1AP, SLC2A6, NIF3L1, SPATA7, PRAME, HMG20A, TZMP1, NOTCH2NLA, SMARCE1, CLIC2, DHRS1, GALNT1, TRIOBP, S100A13, RPH3AL, CYP2A13, SSX1, HMGN5, IPO9, SLC35E3, ZNF692,
IFT70A, FAM186A, CPPED1, ABHD14A, CXXC4, PTPRCAP, BID, GGA1, GPN1, CTDSP2, C12orf43, PLIN1, IL3RA, ZC2HC1C, RPGRIP1, HOXA1, CELP, TMEM223, NDRG3, LAGE3, TLE2, GTF3C2, DMC1, PRPH2, DPP8,
GTPBP1, FKBP14, RMND5B, NHLRC2, GPN2, YJU2B, ATXN7L3B, IFT27, MAGEA12, FLRT2, CSTPP1, KCNB2, SOCS5, NKIRAS2, EIF2D, COMT, SSX3, ZNF248, COCH, TTLL5, MECP2, NELFE, STAMBP, NIN, BTN3A3,
HES1, ASB8, PHB2, DNAJC8, RBX1, PHF21A, BBIP1, FEZ2, ASH2L, UBE2L6, CTRC, IFT56, RPS18, PAEP, PNLIPRP2, ADA, SMARCD1, IFT74, MTG1, CEP63, SCMH1, MRPL52, CCN6, ZNF467, CELA2B,
CHN2, CPA1, POLR2H, SDR39U1, DENND5B, LEP, NAA40, TMEM184C, ATP5MF, SMARCD3, KIAA0319L, DNALI1, PSMB5, PAK1IP1, KIF18B, SOBP, PPIH, SLC25A11, DRG1, PFN2, IL7, EGR1, MRPS14, TXN2, PYGO1,
RAB29, CIRBP, ENOX2, HDDC2, MRPL20, SLC30A10, THNSL1, SPC25, ANAPC10, EEF1AKMT3, PPP4R3B, RABGAP1L, METTL1, DECR1, MAN1A2, CFD, WFDC8, STX2, ARHGEF40, TFDP2, TNPO2, CDCA8, NUDT1, HMGXB4, SLA,
SNAPC5, RPS23

Decreased expression (202):
PPP2CA, UBE2A, PANX1, GM2A, PRPH, HSPA9, SYPL1, PPP1R15A, MTDH, EPHB4, HSPA5, GADD45B, ITGA6, MAS1, IL33R, THAP9-AS1, HABP4, MOXD1, SNRK, HLA-DQB2, CD47, RAB2A, AGPAT5, SLC2A9, ELF1,
LRRC59, HRAS, WNK1, GNA14, EDF1, CHSY1, SLC3A2, ITPRID2, MOB3B, PLXNA2, TOMM20, L1CAM, CHCHD7, AFF4, NFIL3, GABBR2, PAM, GH2, MUC5B, BAMBI, FCHSD2, RGCC, SERPINB7, ITGB1, ASAP1,
BMPR2, CTNNAL1, HEATR1, POM121L2, GPR31, DDX60, CASR, HMOX1, PLAG1, SH3BP4, VIM, CD81, PIK3C2A, NCBP1, KDM6A, CLTB, ARHGEF5, CALCRL, CYP2J2, GOLGA5, EFR3A, NRCAM, RBBP6, ITGB1BP2, GADD45A,
RCBTB1, BICD2, SPRY4, APLP2, FMO5, ZCWPW1, PRODH, EPRS1, ZNF365, DDX49, DYNC1H1, TAF4B, LAD1, STX3, HLA-C, MBNL2, IFRD1, ACVRL1, OAS3, GSK3A, EDEM1, DERL1, DDAH1, GLE1, LRTM1,
PDS5A, STRN, MSN, SLC39A8, FEM1C, AVL9, ARK2N, BNIP2, PTGS1, HSPH1, SP100, RAB11A, EMCN, PDE4DIP, SEL1L, PARVA, ZFAND5, KRT75, MED17, TJP2, SQSTM1, PARD3, TSC22D3, PPP6C, CSGALNACT2,
TMCC1, ATG10, CD46, CCND3, MEF2D, CBX4, SOS1, CLIC4, MSL2, DNM2, IRF8, KCNAB2, TRIM62, SPTBN5, CCDC47, NEU1, SSTR3, CDH13, ANXA2, NCR2, TSPAN32, TMED10, ABL2, CDK2, CHST2,
PSIP1, CDH5, ABCB4, RNF39, TXN, CUL3, DKK3, ACSL4, JAK1, RABGGTB, EFNB1, EXT1, ATG3, LIPG, CCP110, CCNA2, RANBP2, PTTG1IP, MCL1, ANKS1B, SLC6A20, TRH, ABLIM3, RPL13P5, TMED5,
NEFM, CDV3, CDK17, EMID1, CD44, SPOCK2, ANP32E, NFYA, CYP11A1, CD164, SLC22A6, SIPA1L1, FLRT1, RALA, EMD, TMEM59L, HLA-F, SECISBP2, IER5, RAP2B, MICAL1, FLRT3, IARS1, IFI27, ZBTB11,
EMX2, SKIC3
